Cefotaxime-1000 mg/kg in Saline-Rat-Kidney-3d
Rattus norvegicus, Enrichr library DrugMatrix

Set type: genes differentially expressed in rat or human cells and tissues after a compound
Resource: https://ntp.niehs.nih.gov/drugmatrix/

Up-regulated or higher (299):
Aadat, Abca2, Acadl, Acadm, Acat1, Acly, Acox1, Acsm2, Acta2, Acy1, Adh1c, Auh, Ahcy, Akr7a3, Ammecr1l, Ankib1, Ankrd13c, Anpep, Araf, Arl2bp, Arl6ip5, As3mt, Atp5f1a, Atp5mc1, Atp5mf,
Atp5pb, Atp5po, Atp6v1f, Atrnl1, Bag3, Bex3, Bola3, Btg2, Bzw1, C1qbp, C5h1orf210, Calb1, Calm2, Cbs, Ccn2, Cd63, Cdo1, Cebpd, Cept1, Cfl1, Chchd3, Chd1l, Chpt1, Cltc, Cltrn,
Cmbl, Cnn3, Comt, Cops2, Cox5a, Cox7b, Cpeb4, Cpq, Crem, Cs, Csnk1d, Ctsd, Ctsh, Cycs, Dao, Dcxr, Ddc, Decr1, Defb1, Depp1, Dhtkd1, Dlat, Dlc1, Dnpep, Dpys,
Dram2, Dstn, Dus1l, Dusp11, Dusp5, Eci3, Egf, Ehd1, Eif2s2, Eif4e, Emc10, Enpep, Ephx1, Etfb, Ethe1, Etnk1, F3, Fabp4, Fads1, Fah, Fahd2a, Fam120a, Fbp1, Fgf9, Fhl1,
Fmo3, G6pc1, Gadd45a, Gal, Gchfr, Gclm, Gem, Ggh, Gk, Gldc, Glod5, Gnai3, Gnpnat1, Gpc4, Gpx2, Gsr, Gsta2, Gstm1, Gsta3, Gstp1, Gstt3, Hadh, Hdac6, Hdip1, Herpud1, Hif1a,
Hmgb1, Hsbp1, Hspa4, Hspa8, Hspbap1, Hypk, Ibsp, Ifngr1, Impact, Ipmk, Irak1, Irf2bpl, Itgb1, Ivns1abp, Kat2b, Kcna2, Kdelr2, Kgd4, Krcc1, Lactb2, Lamtor2, Lgalsl, Lrpprc, Ltap1, Lypla1,
Lyz2, Mdh2, Memo1, Mgp, Mgst1, Mif, Mmp11, Mpc1, Mpst, Mrpl53, Mrps23, Msrb1, Mtarc2, Mtmr6, Mtss1, Myh9, Nat8f3, Ndel1, Ndfip1, Ndrg1, Ndufs2, Ndufs6, Nek7, Nfe2l2, Nherf1,
Nit2, Nme2, Nnt, Nptn, Nt5e, Osgin1, Pabir1, Pacc1, Pacsin2, Pcca, Pdcd2, Pdcd6, Pdia3, Pdk2, Pecr, Per1, Pex13, Pfdn2, Pgcka1, Pgk1, Pgm2, Phb2, Pitrm1, Plpbp, Pnpla2,
Pnrc1, Pold4, Polr2f, Popdc2, Ppfibp1, Ppp1cb, Prdx1, Prkar1a, Psat1, Psph, Ptcd3, Pyroxd2, Rab5if, Ran, Ranbp1, Rbbp7, Rbis, Retreg1, Rfk, RGD1564906, Rida, Rin2, Ripk4, Rnf130, Rpl10,
Rpl6, Rps17, Rps5, Rps7-ps20, Rpsa, Scoc, Sdcbp, Sdhd, Selenof, Selenop, Sephs2, Sik1, Skic8, Slc25a25, Slc25a45, Slc30a9, Slc37a4, Slc4a4, Slc7a12, Slco1a1, Smad5, Smndc1, Snx2, Snx5, Snx6,
Sod1, Sod2, Son, Sorbs1, Spag9, Spp2, Srsf5, Stard7, Stradb, Sult1a1, Sypl1, Tacr1, Tagln2, Tbc1d10a, Tceal8, Tceal9, Tfam, Tfrc, Tgoln2, Thnsl2, Timm10, Timm23, Tmed2, Tmem150a, Tmem252,
Tmem51, Tpt1, Trak1, Trim35, Tsc22d3, Ube2b, Ugdh, Ugp2, UGT1A6, Umod, Uqcrc2, Uqcrh, Vegfa, Vmp1, Vps29, Xpo1, Ywhae, Zc3h15-ps3, Zeb1, Zfp354a, Zfp36, Zfp638, Zwint

Down-regulated or lower (301):
Ube2z, Fst, Rps3a, Ythdf1, Tacstd2, LOC685548, Efr3a, Igfbp5, Cotl1, Rraga, Unc50, LOC103690178, Zfand6, Sertad1, Usp5, Septin4, Ndufa5, Pgap6, Bcas2, Bsg, Clcnka, Stmn1, Calm3, Cert1, Cyb5a,
Anp32a, Sumo3, C13h1orf115, Mgat3, Adss2, Arhgdib, Nid2, Tmem256, Eif2s1, Cx3cl1, Msmo1, Pklr, Alad, Maf, Dst, Bckdhb, Perp, Gng13, Sae1, Aifm1, Tcp1, Arhgef18, Capg, Pcolce, Cisd1,
G0s2, Hmga2, Rock2, Ypel3, Tmem147, Cyp51, Fxyd2, Ccdc47, Mpp1, Naxe, Npc2, Cyp2e1, Ctnnal1, Rps15, Slc2a5, Aspg, Rpl12, Cox14, Abhd14b, Mrps35, Psmb7, Nptxr, Prp2, Ddx27, Mrpl43,
Iah1, Adi1, Dhrs1, Psma4, Ctdsp1, Copz1, Cd74, Slc29a3, Fth1, Upb1, Folr1, Fam98a, Sec11a, C18h18orf32, Dynll1, Oplah, Cdkn1c, Nupr1, Col4a1, Lhpp, Cdipt, Sparc, Macrod1, Tnc, Igfbp2,
Gars1, Glul, Hbs1l, RGD1561181, Rpl39, Txn1, Rps6, Id3, Dsp, Nme1, Itpa, Pah, Fahd1, Dpp7, Podxl, Esd, Atp9b, Nedd8, Tff3, Npm1, LOC302085, Dgkg, Adam15, Anp32e, Tmem50a,
Haao, Ldhb, Akr1a1, Mrpl15, Atp5f1c, Wfdc2, Sdhb, Gatm, Cbx6, Proc, Tprg1l, Pttg1ip, Cyp4a8, Trim28, Epcam, Gnb1, Nudt16l1, Cib1, Wbp2, St3gal6, Slc31a2, LOC690109, Ubqln4, Thada, Snn,
Mrps5, Sf3b2, Prodh2, Cxcl12, Tnfsf12, Tns1, Slc6a18, Atp6ap2, Rack1, Mrfap1, Rpl23, Pgam1, Itm2c, Slc22a1, Alas2, Ybx3, Rab29, Arf4, Dalrd3, Mrps12, Babam1, Anapc15, Apoo, Slc22a2, Tardbp,
Mesd, Atp5mc3, Amfr, Pkig, Ppp2cb, Sostdc1, Pmvk, Rps11, Lgals3bp, Banf1, Tbca, Smpd1, Eps8, Coa5, Baat, Atp1b1, Cxxc5, Akr1b1, Pck1, Atp6v1c1, Cops9, Wdr18, Mbd3, Smagp, Jup,
Otud4, Fos, Prps1, Mrps24, Cstb, Tmem176a, Ddx24, Hao2, Rps19, Manbal, Ndufaf8, Gbe1, Timm17a, Apoe, Rbp1, Ndufa3, Lamp1, Slc22a12, Eif3g, Cnpy3, Tspan3, Fbxo9, Trappc1, Hspa5, Fundc1,
Mat2b, Atp6v1h, Rhoa, Tmpo, Trir, PTHR1, Canx, Zfx, Tmem50b, Klc4, Mpnd, Agxt2, Rai14, Pfdn1, Napa, Slc7a9, Bach1, Chst10, Slc17a5, Plbd2, Plod2, Bri3, Ppp2ca, Slc25a30, Isyna1,
Wdr83os, Rarres2, Gc, Anxa5, Clpx, Espn, Dars1, Erp29, Nap1l4, Cryz, Csde1, Nit1, Psmd4, Inmt, Lad1, Hmgn1, Ppp1ca, Fbln5, Sult1c2a, Mrpl9, Commd8, Tubb4b, Prph, Serping1, Puf60,
Mrpl28, Khk, Zfp36l1, Ldha, Dpp4, C13h1orf116, Cdh1, Cp, S100a13, S100a1, Asic3, Jagn1, Dusp7, Churc1, Lrpap1, Eef1b2, Rnpep, Psmb3, RT1-Da, Grpel1, Cndp1, Nr0b2, Calml4, Retsat, S100a4, Cox7a2l
